Aspirin-167 mg/kg in Corn Oil-Rat-Liver-1d
Rattus norvegicus, Enrichr library DrugMatrix

Set type: genes differentially expressed in rat or human cells and tissues after a compound
Resource: https://ntp.niehs.nih.gov/drugmatrix/

Up-regulated or higher (265):
Spp2, Pxmp2, Mrps28, Tmem97, Mrps35, Slc25a20, Gc, Cyp7a1, Adamtsl4, Itih3, Mpst, Dus1l, Slc39a8, Uqcrh, Serp1, Ccl6, Ephx2, Baat, Carhsp1, Cox5a, Stbd1, Lactb2, RGD1564906, Oas1k, LOC286991,
Klkb1, Cstb, Hspa8, Sqor, Chst10, Mrpl30, Glul, C1s, Tmbim6, Cavin3, Secisbp2l, Mgat1, Ctla2a, Gsta2, Eif4g2, Mrps30, Apcs, Acadvl, Psmg1, Kank1, Ndel1, Pdia3, Trim28, Prph, Lipc,
Ncln, Pttg1ip, Popdc2, Acox2, Lsr, Psmd12, Alad, Ephx1, C1qb, C1qa, Arhgef19, Slc22a18, Cuta, Alb, Lman1, Tars1, Nptxr, Ctsd, Upb1, Stt3b, Oplah, Tmem205, Psma6, Cyb5a, Cpn1,
Uqcrc2, Adh1c, Snw1, Selenop, Cdh1, Psmd2, Psmb10, Clta, Cyp2c22, Cpb2, Maob, Irf7, Sephs1, Atp5mc1, Cxxc5, Tyrobp, Ces1c, Fgb, Tnfrsf9, Clic2, Polr2g, Tpt1, Rpl35a, Pts, Hspe1,
Rbis, Scp2, Tgoln2, Pnp, Ndufa3, Tmem176a, G6pc1, Psat1, Prdx1, Ptpn11, Akr1a1, Ldha, Sult1e1, Mrps27, P4hb, C1qc, Mif, Hsd3b7, Tmed9, UGT1A6, Tnfsf12, Ang, Decr1, Exosc4, Ndufs7,
Fads2, Nrep, Serpina7, Rad23b, Iah1, Mrps18b, Znrf1, Dnajc12, Vps29, Slc3a2, Atp5f1a, Adtrp, Plrg1, Fcna, Anpep, Usp18, Serpind1, HSD3B, Pck1, Adora3, Mrps12, Akap4, Ndufaf8, Rnd2, Cisd1,
Ebp, Retsat, Sccpdh, G0s2, Fabp7, Stmp1, Ssna1, Atp6v1h, Ugt2b15, Rps8, Snx2, Atp5f1c, Nubp1, RGD1561181, Apoa1, Mvd, Hnrnpm, Psmb4, Nsdhl, Ran, LOC302085, Gmppa, Sc5d, Apoc1, Rtl8a,
Slc40a1, Prkd3, Pabir1, Eif5, Gjb1, Acbd3, Snx3, Ehhadh, Acly, Rnls, Abcb6, Glod5, Fads1, Acss2, Cxcl12, C17h6orf62-ps1, Acsm2, Cyp4f6, Rps17, Selenbp1, Rin2, RGD1565157, Sub1, Adipor2, Eif4ebp1,
Lars1, Rps6, Cideb, Ppp4r3a, Slc10a1, Dars1, Amacr, Vtn, Bckdhb, Pef1, Nr1h4, Psma1, Puf60, Tent2, Prodh2, Vps51, Plg, Lypla1, Echs1, Depp1, Mag, Igfbp2, Mdh2, Osgin1, Tsc22d1,
Cxcl9, Cyp3a23-3a1, Rnf139, Nop10, Gars1, Ing4, Tmem254, Sult2a1, Rps10, Dapk1, Chpt1, Notch2, Fabp1, Psma4, Slc19a2, Abtb2, Psme1, Tgm2, Tat, Apoa2, Slc6a13, Rpl10, C1qbp, Mrpl17, Irf9,
Icam1, Nsun2, Fth1, Rab11a, Rnf128, Tmem50a, Eci3, Clec4a3, Asns, Ndufb8, Swi5, Cd63, Msmo1, Rps15, Aldh3a2

Down-regulated or lower (335):
Abat, Abcc2, Abcc6, Abi1, Acaa1b, Acaa2, Acad8, Acadm, Acads, Acox1, Acp2, Acsl1, Acsl4, Acy1, Adi1, Agxt2, Ahcy, Akr1c14, Akr1c3, Akr1d1, Amfr, Ammecr1l, Anp32a, Aox1, Apoa5,
Apoe, As3mt, Asic3, Aspg, Atp5pb, Avpr1a, Azgp1, Babam2, Birc2, Bkgd, Btg2, C13h1orf115, C2, C3, C4bpa, C4bpb, C9, Ca3, Ca5a, Calm2, Calm3, Ccdc47, Cd1d1, Cd302, Cd8b,
Cdc50a, Cdo1, Cebpa, CES5, Cfi, Churc1, Clp1, Clpx, Cmbl, Cmpk1, Comt, Copb2, Cops4, Cox7b, Cp, Cpeb4, Cpne3, Crem, Crot, Csad, Csde1, Csrp1, Cth, Cul3, Cycs,
Cyp1a2, Cyp2a2, Cyp2c11, Cyp2c6, Cyp2e1, Cyp3a18, Cyp51, Dab2ip, Dctpp1, Ddc, Dgat2, Dhrs1, Dhtkd1, Dnajc3, Uox, Dpagt1, Dpyd, Dpys, Echdc2, Eef1b2, Eef2, Eif2s1, Eif4a1, Emc3, Enpp2,
Ergic1, Erp29, Esd, Ethe1, F10, Fahd2a, Fam98a, Fbxo9, Fbxw5, Fmo1, Fmo3, Fmo5, Foxa1, Ftcd, Gadd45a, Gamt, Gbe1, Gck, Gls2, Gne, Gnmt, Gnpnat1, Golga7, Gpat4, Gpbp1,
Gpm6a, Grhpr, Gsap, Gspt1, Gstm1, Gsta3, Gstp1, Gstt3, Guk1, Hacl1, Hao2, Hbp1, Hdip1, Helz2, Hhex, Hmga2, Hmgcr, Hmgcs1, Hoga1, Hp, Hprt1, Hrg, Hsd17b2, Hsd17b6, Ibsp, Idi1,
Ier2, Ifit2, Insyn1, Irf2bpl, Isca2, Itih4, Ivns1abp, Jtb, Katnbl1, Kcna2, Kdelr1, Klf9, Kmo, Lamp1, Lamp2, Lamtor4, Ldhal1, Ldlr, LOC120101643, LOC679725, LOC685548, Lrp1, Ltap1, Lurap1l, Map2k5,
Mat1a, Mfsd2a, Mgat4b, Mgst1, Mpc1, Mpdu1, Mpnd, Mrpl41, Msrb1, Mtarc1, Mtarc2, Myh9, Ndfip1, Ndufa10l1, Ndufb5, Nedd4, Nedd8, Nfe2l2, Nfib, Cbfb, Nherf1, Ninj1, Nit1, Npm1, Nr0b2,
Nr1i2, Nudt4, Nus1, Orm1, Otc, Pacc1, Pah, Park7, Pawr, Pbld1, Pccb, Pfdn5, Pfkfb1, Pgap6, Pgrmc1, Pi4ka, Pigr, Pigu, Pitpna, Pkdcc, Plk2, Pmpca, Pmvk, Pnpla2, Polg2,
Pon1, Ppa1, Ppif, Prkra, Psma5, Psme4, Pxmp4, R3hdm2, Rack1, Rapgef4, Rbm39, Rbm8a, Rbp1, Rdh5, Retreg1, RGD1309362, RGD1563521, RGD1565889, Rhoa, Rida, Rnase4, Rnf130, Rpl10a, Rpl23, Rpl29,
Rpl6, Rps19, Rps20, Rps3a, Rpsa, Rrp7a, RT1-Da, Rtcb, S100a4, Sar1b, Sdf2l1, Sdf4, Sds, Sec11c, Sec22b, Selenof, Sephs2, Serpina10, Serpina11, Serpina3c, Serpina3n, Serping1, Sert1, Shfl, Shmt2,
Slc22a1, Slc25a10, Slc25a25, Slc25a30, Slc2a2, Slc37a4, Slc38a2, Slc38a3, Slc46a1, Slco1a1, Smad5, Sod2, Sparc, Ssx2ip, St3gal6, Stac3, Stat3, Sult1a1, Sypl1, Tacr1, Tardbp, Tbca, Timm10, Timm13, Timm8a1,
Tln2, Tm4sf4, Tm9sf1, Tm9sf2, Tmed10, Tmed2, Tmem14c, Tmem183a, Tmem256, Tpm4, Trak1, Tram1, Trim5, Tsku, Tst, Ttn, Tuba1b, Txn1, Ube2b, Ubl3, Ugp2, Urod, Uso1, Usp38, Vdac3,
Vegfa, Vmp1, Vps25, Wbp1l, Wfdc2, Xylb, Zfp189, Zfp354a, Zfp36l1
